cisplatin mus musculus gpl6887 gse35257 chdir
Mus musculus, Enrichr library Drug Perturbations from GEO 2014

Study: GSE35257
Set type: genes differentially expressed after treatment with a drug or compound
Resource: http://www.ncbi.nlm.nih.gov/geo/

Up-regulated or higher (66):
- Chrdl1 (chordin-like 1)
- Ctse (cathepsin E)
- Clec4g (C-type lectin domain family 4, member g)
- Prrx1 (paired related homeobox 1)
- Hypk (huntingtin interacting protein K)
- Arl10 (ADP-ribosylation factor-like 10)
- N4bp2l1 (NEDD4 binding protein 2-like 1)
- Hgsnat (heparan-alpha-glucosaminide N-acetyltransferase)
- Drc2 (dynein regulatory complex subunit 2)
- Stt3b (STT3, subunit of the oligosaccharyltransferase complex, homolog B (S. cerevisiae))
- Ctsb (cathepsin B)
- Ehmt1 (euchromatic histone methyltransferase 1)
- 4930573C08Rik (RIKEN cDNA 4930573C08 gene)
- 4930519G04Rik (RIKEN cDNA 4930519G04 gene)
- Ikbip (IKBKB interacting protein)
- Gprc5a (G protein-coupled receptor, family C, group 5, member A)
- Ccnf (cyclin F)
- Hormad1 (HORMA domain containing 1)
- Fto (FTO alpha-ketoglutarate dependent dioxygenase)
- Naa25 (N(alpha)-acetyltransferase 25, NatB auxiliary subunit)
- Dzip1 (DAZ interacting protein 1)
- Zfp974 (zinc finger protein 974)
- 6430571L13Rik (RIKEN cDNA 6430571L13 gene)
- Cd38 (CD38 antigen)
- Mylk3 (myosin light chain kinase 3)
- Pramel3a (PRAME like 3A)
- Anapc1 (anaphase promoting complex subunit 1)
- Tor1a (torsin family 1, member A (torsin A))
- Churc1 (churchill domain containing 1)
- Bltp1 (bridge-like lipid transfer protein family member 1)
- Ipcef1 (interaction protein for cytohesin exchange factors 1)
- Rcan3 (regulator of calcineurin 3)
- Caly (calcyon neuron-specific vesicular protein)
- Gm12500 (predicted gene 12500)
- Ccdc183 (coiled-coil domain containing 183)
- Arhgef9 (CDC42 guanine nucleotide exchange factor 9)
- Epn2 (epsin 2)
- Npffr2 (neuropeptide FF receptor 2)
- Grpel1 (GrpE-like 1, mitochondrial)
- Brd8 (bromodomain containing 8)
- Ift74 (intraflagellar transport 74)
- Cxcl12 (C-X-C motif chemokine ligand 12)
- Dach2 (dachshund family transcription factor 2)
- Ppp4r3c1 (protein phosphatase 4 regulatory subunit 3C1)
- Cdk5rap2 (CDK5 regulatory subunit associated protein 2)
- Mtfmt (mitochondrial methionyl-tRNA formyltransferase)
- Ebpl (emopamil binding protein-like)
- Lpar2 (lysophosphatidic acid receptor 2)
- Ecd (ecdysoneless cell cycle regulator)
- Pramel3c (PRAME like 3C)
- Abca7 (ATP-binding cassette, sub-family A member 7)
- C530025M09Rik (RIKEN cDNA C530025M09 gene)
- Coa8 (cytochrome c oxidase assembly factor 8)
- Asb6 (ankyrin repeat and SOCS box-containing 6)
- Exosc10 (exosome component 10)
- Thrap3 (thyroid hormone receptor associated protein 3)
- Ccl4 (C-C motif chemokine ligand 4)
- Col18a1 (collagen, type XVIII, alpha 1)
- Fcer2a (Fc receptor, IgE, low affinity II, alpha polypeptide)
- Fam168a (family with sequence similarity 168, member A)
- Efcab11 (EF-hand calcium binding domain 11)
- Adra1b (adrenergic receptor, alpha 1b)
- Ate1 (arginyltransferase 1)
- Kpna7 (karyopherin subunit alpha 7)
- Tecpr2 (tectonin beta-propeller repeat containing 2)
- AU022252 (expressed sequence AU022252)

Down-regulated or lower (50):
1010001I08RIK, 5330417P21Rik, Aldh2, Ankdd1b, Arpp19, Aspscr1, Bace1, Bccip, Bloc1s3, Bola1, C1s2, Camk1d, Camk2g, Ccar1, Ccdc182, Ccn2, Cdkn1b, Cercam, Cfap20, Cimip2c, Cln8, Crbn, Crybb1, Crybg2, Dpf3,
Dusp15, Edem2, Eef1d, Eif2ak1, Eif5b, Elf3, Fam117a, Fhdc1, Gabrg2, Gm5082, Gosr2, Gpatch3, Gsdmd, Med28, Nipbl, Phldb1, Phtf1os, Prr15, Rnf157, Slc38a8, Tnpo2, Tox4, Tppp, Trib2, Unc79
